Organism: Homo sapiens
Source: Harmonizome dataset LINCS L1000 CMAP Signatures of Differentially Expressed Genes for Small Molecules
Set type: small molecule perturbation
Association: gene-small molecule associations by differential expression of gene following small molecule perturbation
Measurement: gene expression by L1000 assay

Increased expression (34):
- MAOB (monoamine oxidase B)
- AQP1 (aquaporin 1 (Colton blood group))
- TMEM131L (transmembrane 131 like)
- SDC2 (syndecan 2)
- CPA3 (carboxypeptidase A3)
- COCH (cochlin)
- HS2ST1 (heparan sulfate 2-O-sulfotransferase 1)
- SPON1 (spondin 1)
- MATN2 (matrilin 2)
- HBB (hemoglobin subunit beta)
- 1060P11.3
- TFAP2B (transcription factor AP-2 beta)
- DPP4 (dipeptidyl peptidase 4)
- GATM (glycine amidinotransferase)
- TPSB2 (tryptase beta 2)
- HSD17B11 (hydroxysteroid 17-beta dehydrogenase 11)
- HOXC6 (homeobox C6)
- TUBB6 (tubulin beta 6 class V)
- ZFP36L1 (ZFP36 like 1 zinc finger CCCH-type)
- CD36 (CD36 molecule (CD36 blood group))
- GJA1 (gap junction protein alpha 1)
- THAP11 (THAP domain containing 11)
- SPARCL1 (SPARC like 1)
- GAS1 (growth arrest specific 1)
- RBP1 (retinol binding protein 1)
- DDIT4 (DNA damage inducible transcript 4)
- TPSAB1 (tryptase alpha/beta 1)
- CDH3 (cadherin 3)
- FABP5 (fatty acid binding protein 5)
- RARRES2 (retinoic acid receptor responder 2)
- RAD23B (RAD23 nucleotide excision repair protein B)
- MTUS1 (microtubule associated scaffold protein 1)
- CPVL (carboxypeptidase vitellogenic like)
- SLC39A8 (solute carrier family 39 member 8)

Decreased expression (45):
JMJD6, SATB2, INHBA, TNFRSF10B, NGRN, CXCL8, SPEN, IER3, HBEGF, EPHA2, SPINK1, S100P, TLR4, DUSP6, HMGA2, TGFA, MAFF, EREG, FOSL1, CCND1, BMP2, CX3CR1, PMM2, CEACAM5, SERPINB2,
FST, CCL2, XPO7, CEACAM6, RCAN1, PLAUR, COQ8A, RTN1, PHLDA2, CCL20, LIF, RAD51C, EGR3, SLC6A14, MYBL1, DKK1, JUN, DUSP14, AREG, RNF128

Gene list: BRD-K49075727_nintedanib_HS578T_3_h_1.11_um
